Organism: Homo sapiens
Source: KEA3, kinase perturbations GEO library
Content: genes that change after a single kinase is perturbed (GEO study)

Genes (338):
AARS1, ABT1, ACAT2, ACLY, ACSL3, ACTMAP, ADO, ALG9, AMD1, ANP32E, AP1G1, API5, ARHGAP17, ASF1B, ASNS, ASRGL1, ATAD2, ATF1, ATF5, BCAT1, BCLAF1, BIRC5, BRD9, C12orf43, CA8,
CBS, CBX5, CCDC86, CCNA2, CCNB1, CCNE2, CD164, CD180, CD22, CDC20, CDC45, CDC6, CDCA3, CDCA8, CDK1, CEBPG, CENPN, CENPS, CEP55, CHEK1, CHI3L2, CHMP3, CHORDC1, CHSY1, CKS1B,
CLEC2D, CLPB, CNN2, COQ2, CORO1C, CPSF6, CPSF7, CREM, CRIP1, CTNNAL1, CUX2, CYB561D2, CYB5R4, CYP51A1, DBF4, DCLRE1A, DCLRE1B, DDX21, DEPDC1, DHCR24, DHCR7, DNAJB1, DNAJC9, DNTTIP2, DONSON,
DTYMK, DUSP2, DUSP5, E2F8, EBP, EMP3, EXO1, EXOSC8, FADS2, FANCI, FASN, FBXO5, FCRL2, FDPS, FEN1, FERRY3, FGD2, FOXK2, FOXM1, FOXN3, FRRS1L, GABPB1, GARS1, GCNT1, GEMIN4,
GGH, GINS3, GINS4, GMDS, GMNN, GNL2, GOLT1B, GPR65, GSPT1, GTSE1, HDAC9, HMGA1, HMGCR, HMGCS1, HSD17B7P2, HSP90B1, HSPA5, IDI1, IER2, IFI30, IFNGR1, IL21R, INPP5F, INSIG1, IRAG2,
ITGA4, ITGAL, KIF11, KIF14, KIF15, KIF18B, KIF23, KIF2C, KIF4A, KIFC1, KLHL7, KMO, LANCL2, LCK, LCP1, LGALS1, LIG1, LIMA1, LMNB1, LMNB2, LMO2, LOC387820, LOC728866, LOC732402, LONP1,
LPIN1, LRP8, LRRN3, LY9, LYL1, MALT1, MAPK13, MAT2A, MCM10, MCM3, MCM4, MCM7, MDFIC, MELK, METTL2B, MICU1, MIOS, MIR21, MKI67, MLEC, MPDU1, MRPL46, MRPS2, MRTO4, MSMO1,
MUS81, MYBL2, NAPG, NCAPG, NCAPG2, NCAPH, NDC1, NETO2, NEU1, NINJ2, NIPA2, NRAS, NRGN, NSDHL, NTAN1, NTAQ1, NUCB2, NUDT21, NUP160, NUP98, OPN3, P4HB, PAK1IP1, PCK2, PCYT2,
PDF, PDIA6, PDLIM1, PDSS1, PEA15, PER2, PGD, PHACTR1, PHTF2, PKMYT1, PLEK, PLK1, PLP2, PMM2, PNOC, POLA2, POLE, POLQ, POLR3E, POP1, PPIF, PPRC1, PRC1, PRCC, PRIM1,
PRKCD, PRKRA, PRPF39, PRPF4, PSAT1, PTENP1, PTPN6, PTPN7, PUS1, PYCR1, RAD54B, RALA, RASSF2, RBM15, RCBTB2, RFC5, RGS2, RHOBTB2, RNASEH2A, RPA3, RPS6KB1, RRM1, RRM2, RRP15, RRP7A,
S100A10, SACS, SAMSN1, SAR1B, SCD, SCYL2, SERPINI1, SETMAR, SETX, SF3B4, SFMBT1, SHMT2, SKA1, SLAMF1, SLC12A2, SLC16A6, SLC20A1, SLC25A32, SLC2A4RG, SLC2A6, SLC30A1, SLC35D1, SLC43A3, SLC7A5, SMC2,
SMIM14, SPC25, SPCS3, SPDL1, SPIN1, SPON2, SQLE, SREK1, SRF, SRSF2, STAG1, STIL, SUV39H1, SYNGR2, TACC1, TARS1, TBL1XR1, TEX30, TIPIN, TK1, TMEM135, TMEM222, TMEM41B, TMEM97, TMPO,
TNFRSF17, TOB1, TPM4, TPX2, TRABD, TRAC, TRAV20, TRIB1, TRIB3, TRIP13, TTC9, TUBB2A, TUBB2B, TUBB3, TUBB4B, TXLNA, UBIAD1, UBXN8, UCHL5, UTP20, VCPKMT, VEGFA, VIM, VRK1, WARS1,
WBP11, WDR1, WEE1, XPOT, XYLT1, YWHAE, YWHAH, ZBTB38, ZFP36, ZNF318, ZPR1, ZWINT, ZYX

Set: SYK DRUGINHIBITION HUMAN GSE34176 SAMPLE 1933
